Set: BRD-K18595892_1-{[2-(4-chlorophenyl)-5-methyl-1,3-oxazol-4-yl]methyl}-N-[2-(dipropylamino)ethyl]piperidine-4-carboxamide_A549_6.0_h_10.0_um
Species: Homo sapiens
Database: Harmonizome dataset LINCS L1000 CMAP Signatures of Differentially Expressed Genes for Small Molecules
Set type: small molecule perturbation
Association: gene-small molecule associations by differential expression of gene following small molecule perturbation
Measurement: gene expression by L1000 assay

Increased expression (64):
FADS1, CETN2, RAP1GAP, APOE, CXCL5, IL10RA, MAGEA6, SLC2A6, INSIG1, SQLE, LMO4, BZW2, IDH2, WASHC4, ANKMY2, MLF1, ATP2B1, SCD, HMGCS1, LDLR, MSLN, XYLT1, SC5D, IGHM, NEU1,
PHYH, CYP1B1, KRT19, DHCR7, HERPUD1, FGFR2, CD52, ALB, NSDHL, MSMB, MAN1A1, FDPS, CD9, CES1, PCNA, CDKN1C, MAGEA3, ASS1, IDI1, NGRN, REG1A, IGL, CLGN, ABHD2, CYP51A1,
MDK, PTPRC, MSMO1, PDIA5, BACE2, DNAJB9, ELOVL6, KDELR3, CBLB, EPN2, HMGCR, PDGFC, 1060P11.3, GTF3A

Decreased expression (33):
- ENPP2 (ectonucleotide pyrophosphatase/phosphodiesterase 2)
- KRT17 (keratin 17)
- KIAA0485
- LAPTM4B (lysosomal protein transmembrane 4 beta)
- SPTBN1 (spectrin beta, non-erythrocytic 1)
- NEFL (neurofilament light chain)
- RGS1 (regulator of G protein signaling 1)
- GALNT6 (polypeptide N-acetylgalactosaminyltransferase 6)
- S100A7 (S100 calcium binding protein A7)
- RAPGEF5 (Rap guanine nucleotide exchange factor 5)
- HSPA2 (heat shock protein family A (Hsp70) member 2)
- CCL2 (C-C motif chemokine ligand 2)
- CXCL14 (C-X-C motif chemokine ligand 14)
- CCNF (cyclin F)
- BST2 (bone marrow stromal cell antigen 2)
- PLAC8 (placenta associated 8)
- CDH11 (cadherin 11)
- NFKBIA (NFKB inhibitor alpha)
- FRZB (frizzled related protein)
- IL1R2 (interleukin 1 receptor type 2)
- TGFBR2 (transforming growth factor beta receptor 2)
- ID2 (inhibitor of DNA binding 2)
- TRIM14 (tripartite motif containing 14)
- CEACAM6 (CEA cell adhesion molecule 6)
- BEX3 (brain expressed X-linked 3)
- PHACTR2 (phosphatase and actin regulator 2)
- HSPB8 (heat shock protein family B (small) member 8)
- DAPK1 (death associated protein kinase 1)
- MX2 (MX dynamin like GTPase 2)
- PGAM1 (phosphoglycerate mutase 1)
- SYPL1 (synaptophysin like 1)
- HES1 (hes family bHLH transcription factor 1)
- ENO2 (enolase 2)
